Organism: Homo sapiens
Source: Enrichr library LINCS L1000 Chem Pert
Set type: genes differentially expressed after treatment with a drug or compound
Resource: https://clue.io/

Up-regulated or higher (36):
- ACTL7B (actin like 7B)
- ADCY2 (adenylate cyclase 2)
- AFF1 (ALF transcription elongation factor 1)
- AKAP9 (A-kinase anchoring protein 9)
- ALDOB (aldolase, fructose-bisphosphate B)
- APOE (apolipoprotein E)
- ARHGAP19 (Rho GTPase activating protein 19)
- ARRB2 (arrestin beta 2)
- ATP5MJ (ATP synthase membrane subunit j)
- BSPRY (B-box and SPRY domain containing)
- CASP6 (caspase 6)
- CEP85 (centrosomal protein 85)
- CEP97 (centrosomal protein 97)
- CIB2 (calcium and integrin binding family member 2)
- CUL4A (cullin 4A)
- CXCR1 (C-X-C motif chemokine receptor 1)
- DICER1 (dicer 1, ribonuclease III)
- DNAH3 (dynein axonemal heavy chain 3)
- DNAJC4 (DnaJ heat shock protein family (Hsp40) member C4)
- FN1 (fibronectin 1)
- GINS3 (GINS complex subunit 3)
- GNRHR (gonadotropin releasing hormone receptor)
- HSP90B1 (heat shock protein 90 beta family member 1)
- HSPH1 (heat shock protein family H (Hsp110) member 1)
- KANSL1L (KAT8 regulatory NSL complex subunit 1 like)
- MELK (maternal embryonic leucine zipper kinase)
- NREP (neuronal regeneration related protein)
- PHGDH (phosphoglycerate dehydrogenase)
- POLD4 (DNA polymerase delta 4, accessory subunit)
- PRB1 (proline rich protein BstNI subfamily 1)
- PTK2B (protein tyrosine kinase 2 beta)
- RAI14 (retinoic acid induced 14)
- SOX11 (SRY-box transcription factor 11)
- SYNGR3 (synaptogyrin 3)
- TMEM258 (transmembrane protein 258)
- ZNF586 (zinc finger protein 586)

Down-regulated or lower (26):
- ABCE1 (ATP binding cassette subfamily E member 1)
- ABHD2 (abhydrolase domain containing 2, acylglycerol lipase)
- ACOX1 (acyl-CoA oxidase 1)
- ANAPC5 (anaphase promoting complex subunit 5)
- APOA1 (apolipoprotein A1)
- ASPH (aspartate beta-hydroxylase)
- ASS1 (argininosuccinate synthase 1)
- ATP2B3 (ATPase plasma membrane Ca2+ transporting 3)
- ATPAF2 (ATP synthase mitochondrial F1 complex assembly factor 2)
- CALM1 (calmodulin 1)
- COPS8 (COP9 signalosome subunit 8)
- CYCS (cytochrome c, somatic)
- DECR2 (2,4-dienoyl-CoA reductase 2)
- DSN1 (DSN1 component of MIS12 kinetochore complex)
- FAM120A (family with sequence similarity 120 member A)
- IGFBP1 (insulin like growth factor binding protein 1)
- KATNA1 (katanin catalytic subunit A1)
- KIR3DL1 (killer cell immunoglobulin like receptor, three Ig domains and long cytoplasmic tail 1)
- MAP7D1 (MAP7 domain containing 1)
- MEAK7 (MTOR associated protein MEAK7)
- NR2E3 (nuclear receptor subfamily 2 group E member 3)
- PLEKHH3 (pleckstrin homology, MyTH4 and FERM domain containing H3)
- PTPRC (protein tyrosine phosphatase receptor type C)
- TBC1D1 (TBC1 domain family member 1)
- TCFL5 (transcription factor like 5)
- ZWILCH (zwilch kinetochore protein)

Gene set: CPC014 VCAP 6H-BRD-A75931230-10.0
